Mboat7 Non-Alcoholic Nafld Nash GSE138945 1
Mus musculus, Enrichr library RNAseq Automatic GEO Signatures Mouse

Study: GSE138945
Set type: genes differentially expressed between conditions of a GEO RNA-seq study

Up-regulated or higher (250):
Abca5, Abcg2, Acaca, Adam10, Adam23, Adgrf5, Adgrl4, Adra2b, Afap1l1, Akap13, Ankfy1, Ankrd11, Ano10, Aox1, Ap1b1, Ap2m1-ps, Ap3m2, Appl2, Arhgap22, Arhgap31, Armcx4, Arrb1, Arsb, Art3, Asap1,
Atad2, Atm, Atp7a, Atrnl1, Bag2, Bbx, Bcas3, Birc6, C1qtnf1, Ca2, Cast, Cav2, Cbl, Ccdc80, Ccpg1, Ccser2, Cd34, Cd93, Cdc7, Cdh18, Celf2, Cemip2, Cep170, Ckap5, Clasp1,
Clec1a, Clip1, Cltc, Cnot6, Cobl, Col4a2, Col5a1, Cped1, Cpq, Crim1, Csprs, Cux1, Cyth3, Dck, Dcn, Dhx9, Dip2a, Dip2b, Dlgap5, Dnajc13, Dnmt1, Dock1, Dock8, Dpp8, Dync1li2,
Eid1, Eif2ak2, Eif4g3, Eml4, Enpp5, Epb41l2, Esyt1, Ext1, F2r, Fabp4, Fat1, Fcgr2b, Ferry3, Fgd5, Fignl1, Fmnl3, Fosb, Frmd4a, Galnt10, Gatm, Gbe1, Glg1, Gli3, Gm10233, Gm16867,
Gm4202, Gm5537, Gmfb, Gnai1, Gnl3l, Gnptab, Gpam, Grb10, Gusb, Heatr5b, Herc1, Hspg2, Htt, Iars1, Igfbp7, Ighm, Ipo9, Isoc1, Itgav, Itih5, Itsn2, Kbtbd11, Elk3, Lama1, Lamb2,
LHFP, Lig1, Limk1, Lmbrd2, Lrrc8b, Lrrk1, Lysmd3, Macf1, Manba, Mapre1, Masp1, Mbnl2, Mcm3, Mcm5, Mcm6, Mdn1, Me2, Megf8, Hgf, Mfsd6, Atr, Mpp7, Mroh1, Mrtfb, Msrb3,
Mycbp2, Myh9, Myo10, Myo1c, Myo9b, Nav1, Ncapg2, Nckipsd, Nipbl, Nphp1, Nup205, Oit3, P2rx7, Pam, Pcyt1a, Phactr2, Piezo1, Pik3ap1, Pik3c2a, Plekhb2, Plxnc1, Plxnd1, Poglut3, Ppic, Ppm1h,
Ppp1r3d, Ppt1, Prcp, Prkdc, Tep1, Ptprg, Pxdn, Ralgapb, Rapgef5, Rasal2, Rbbp8, Rcn1, Reln, Rassf4, Rnasel, Rnf213, Robo4, RP23-218K15.5, Samd9l, Setd7, Sh3tc1, Slc25a12, Slc30a7, Slc35e3, Slc43a3,
Slk, Smc4, Sowahc, Spag9, Sptan1, Sptbn1, Add1, Srpx2, Stab1, Syncrip, Tbc1d1, Tfpi, Tgfbi, Tgfbr1, Tgfbr2, Tie1, Tlr9, Tmem131, Tmem65, Tns3, Top2a, Topbp1, Tpp1, Trappc10, Trim44,
Trrap, Tspan7, Ttc3, Ttll4, Tulp4, Ucp2, Unc13b, Ushbp1, Usp34, Utrn, Vac14, Vcl, Vps13a, Vps13b, Vps13c, Vps35, Vps8, Washc4, Washc5, Wdfy2, Wdfy3, Wdr1, Wdr7, Wfdc1, Ylpm1

Down-regulated or lower (250):
Aurkaip1, Clpp, Mospd3, Hyi, Fis1, Ndufv2, Lhpp, Atp5pf, Cnot8, Hint2, Rgs12, Aamp, Gm19426, Agxt, Apoa2, Rpp25l, Pla2g12b, Sat2, Ndufs3, Dctpp1, Cmtm8, Rdh5, Swi5, Uqcr11, Serpinf2,
mt-Nd3, Ptms, Pqbp1, Nfyb, Mst1, Ninj1, BC089597, Mrps17, Il11ra1, Dalrd3, Fetub, Hebp1, Etfb, Atp5mc1, F10, Ndufa5, Mrps25, Abtb1, Atp5mg, Aspdh, Tm6sf2, Gnptg, Mpnd, Taf15, Psmb3,
Sco2, Sh3yl1, Gpr180, Pmf1, Rnf8, Ociad2, Mif4gd, Naxe, Rcl1, Cldn14, Slc29a1, Ring1, Hsd17b2, Psmc5, Rbm14, Pde9a, Gstm6, Rnf167, Gstm7, Pcbd1, H1f0, B3gat3, Mbl2, Ndufa2, Adck5,
Shroom1, Mrpl13, Hagh, Crybb3, Mrpl27, Bod1, Ndufa3, Dntt, Psmb6, Ddx47, Atf5, Stk11, Ndufc2, Rnf5, Uqcrb, Zfp708, Otulin, Ndufa8, Uqcrh, Gchfr, Cyp2c68, 0610030E20Rik, Ntan1, Khk, Tmem86b,
Ggact, Ubxn1, Lcat, Psma7, U2af1, Hibadh, Atp5f1e, Grcc10, Cideb, Uqcrq, Surf1, Amt, Mboat7, Apoc1, Tmem53, Acy3, Sumo3, Rad9b, Gfer, Srsf5, Mrps7, Spout1, Rpain, Fahd1, Sod1,
Tymp, Gcat, Wdr83os, Emg1, Ifitm3, Atp5pd, Rgl3, Tmem134, Mtfp1, Pttg1, Sult1a1, Scnn1a, Pfdn2, Apoc4, Timm10, Ccl27a, Ethe1, Galt, Crtc2, Hpn, S100a1, Ebpl, Cyp2c23, Cndp1, Oaz1,
Tead3, Ca14, Hsd17b8, Gstk1, Ndufa13, Cxxc5, Ampd2, Rarres2, Cnpy2, Psen2, Map2k2, Derl2, Josd2, Impdh2-ps, Ptges3, Gamt, Dcxr, Pacsin3, Pdcd4, Wdtc1, Erf, Ttr, Ddrgk1, Ndufb11, Ndufv3,
Rnf114, Sigirr, Trafd1, Gstt3, Mul1, Emc6, Dad1, Dhrs3, Arhgef10l, Apon, Tmem205, Mrpl48, Suds3, Psmd4, Eva1a, Urah, Apoh, Nlrp12, Albfm1, Gstt1, Ndufs8, Ccs, Ndufb7, Psme2, Nat9,
Pex6, Ehbp1, Apoc3, Asgr1, Ndufa12, Kcnn2, Dcps, Aire, Gm29216, Gsdmcl2, Atp5mf, Vtn, D8Ertd738e, Pcbp4, Irf3, Tmub1, Nipsnap1, Echdc3, Apoa1, Prss36, Tmem219, NAT6, Snx33, Mrpl15, Ndufa7,
Cisd3, Timm17b, Psd2, Fgfrl1, Apof, Oxa1l, Zranb1, Cdo1, Naprt, Alg11, Fxyd1, BC025446, Leap2, Apcs, Tmc4, Mrps24, Hectd2, Iah1, C8g, Asgr2, Ubl7, Fgfr4, Ndufs6, Uqcr10, Rida
